# CPC012 VCAP 6H-BRD-K74761218-10.0

Organism: Homo sapiens
Source: Enrichr library LINCS L1000 Chem Pert
Set type: genes differentially expressed after treatment with a drug or compound
Resource: https://clue.io/

Up-regulated or higher (43):
ACRV1 ALAS1 ALDH18A1 ANKRA2 AP3S2 APIP APOE C10orf95 C1QA CADM4 CCDC144A CDC14B DAG1 DDX52 DICER1 DMTN DNAH3 DNAJB4 DNASE1L3 DYRK2 ENPP1 EPHA3 GADD45A GHR GNAI3
GNAQ GRN GSTM1 IKBKB KDM5A KLHL21 KYAT3 LDHC LOC220594 MAGEB2 MAP3K4 PLS1 PRDX6 RETREG2 STK10 USP22 ZNF586 ZNF862

Down-regulated or lower (37):
AGPAT1 AKTIP ASGR1 ATG9A BUB1 C2CD2 CASP3 CCNC CD24 CLCNKB CREB3L1 DAXX DMAC2L ELAVL1 EYA2 FGF14 HFE HUS1 INVS LILRB3 MAPRE3 METRN MOG MYL9 NAV2
NOC2L NRP1 NRP2 OXCT1 P2RY13 PDE4DIP PMM2 RFX5 SMNDC1 TG TRPM3 TUBB6
